# CPC005 VCAP 24H-pac 1-10.0

Organism: Homo sapiens
Source: Enrichr library LINCS L1000 Chem Pert
Set type: genes differentially expressed after treatment with a drug or compound
Resource: https://clue.io/

Up-regulated or higher (96):
ABCA4 ABL1 ACSF2 ADAM11 ADAMTS8 ADH5 AFF1 AK2 APEH APOE ARHGAP33 ARHGAP35 ARIH2 ASCL1 ASIC2 ASMT ATP5MJ ATXN2L AURKA B9D2 BBS9 BET1 BMP15 BMP3 BTBD2
C11orf71 CCDC144A CD55 CEP72 CHRDL1 CLCNKB CXCL9 CYP2R1 CYP4F11 DCAF11 DDX28 DNAH6 DPYSL4 DSC3 DSG2 DTNA EDDM3B EN1 EPS8 FBXO5 FGA FNDC4 GHR GNL2 GOLGA1
GRN GYPA HAVCR1 HCG4B HEMK1 HNRNPA3 HOMER2 HTR2C HTR3A IDH3A INHBE IQGAP1 ITCH ITGB3 ITGBL1 JMJD7 JUN KCNF1 KIR3DL1 LILRB3 LOXL2 NFATC3 NKAPD1 NOX4 NPBWR2
NPR2 NQO2 NRF1 P2RY14 P2RY2 PDIA5 PMP22 PRCP QKI RBCK1 RBM15B SLC2A6 SORBS3 SPAG7 ST8SIA3 STX1A TANC2 TLCD3A WNT7A WSB2 ZNF132

Down-regulated or lower (68):
- CPNE3 (copine 3)
- DDX3X (DEAD-box helicase 3 X-linked)
- DNAJB1 (DnaJ heat shock protein family (Hsp40) member B1)
- DCAF6 (DDB1 and CUL4 associated factor 6)
- KCNK15 (potassium two pore domain channel subfamily K member 15)
- CR2 (complement C3d receptor 2)
- BAIAP3 (BAI1 associated protein 3)
- DIAPH1 (diaphanous related formin 1)
- CASP2 (caspase 2)
- CAPZB (capping actin protein of muscle Z-line subunit beta)
- HNRNPH2 (heterogeneous nuclear ribonucleoprotein H2)
- BSPRY (B-box and SPRY domain containing)
- BAD (BCL2 associated agonist of cell death)
- GPATCH8 (G-patch domain containing 8)
- GRK3 (G protein-coupled receptor kinase 3)
- NUS1P3 (NUS1 pseudogene 3)
- ATP5PF (ATP synthase peripheral stalk subunit F6)
- ETV1 (ETS variant transcription factor 1)
- TMEM242 (transmembrane protein 242)
- ZNHIT6 (zinc finger HIT-type containing 6)
- SKP1 (S-phase kinase associated protein 1)
- CHD3 (chromodomain helicase DNA binding protein 3)
- JADE2 (jade family PHD finger 2)
- CALM3 (calmodulin 3)
- FZD7 (frizzled class receptor 7)
- CLU (clusterin)
- MAPKAPK2 (MAPK activated protein kinase 2)
- EXOSC5 (exosome component 5)
- C2orf68 (chromosome 2 open reading frame 68)
- COPB2 (coat protein complex I subunit beta 2)
- ZNF91 (zinc finger protein 91)
- CROCCP3 (CROCC pseudogene 3)
- DSP (desmoplakin)
- MYL9 (myosin light chain 9)
- ARFGEF1 (ARF guanine nucleotide exchange factor 1)
- PSMD2 (proteasome 26S subunit ubiquitin receptor, non-ATPase 2)
- CTTN (cortactin)
- GRB14 (growth factor receptor bound protein 14)
- ELK1 (ETS transcription factor ELK1)
- FER1L4 (fer-1 like family member 4 (pseudogene))
- ZNF862 (zinc finger protein 862)
- ANKRD36BP2 (ankyrin repeat domain 36B pseudogene 2)
- AURKA (aurora kinase A)
- LOC644450
- ZMYM2 (zinc finger MYM-type containing 2)
- TIMM17B (translocase of inner mitochondrial membrane 17B)
- DPP6 (dipeptidyl peptidase like 6)
- FABP7 (fatty acid binding protein 7)
- APBA2 (amyloid beta precursor protein binding family A member 2)
- FKBP4 (FKBP prolyl isomerase 4)
- MAGI1 (membrane associated guanylate kinase, WW and PDZ domain containing 1)
- PARP1 (poly(ADP-ribose) polymerase 1)
- RECK (reversion inducing cysteine rich protein with kazal motifs)
- TNFRSF9 (TNF receptor superfamily member 9)
- CHIC2 (cysteine rich hydrophobic domain 2)
- OXCT1 (3-oxoacid CoA-transferase 1)
- GRIN1 (glutamate ionotropic receptor NMDA type subunit 1)
- CTNND1 (catenin delta 1)
- SMNDC1 (survival motor neuron domain containing 1)
- GNA11 (G protein subunit alpha 11)
- PLXND1 (plexin D1)
- CASP3 (caspase 3)
- BMAL1 (basic helix-loop-helix ARNT like 1)
- ELK4 (ETS transcription factor ELK4)
- GABBR1 (gamma-aminobutyric acid type B receptor subunit 1)
- CDT1 (chromatin licensing and DNA replication factor 1)
- LHX2 (LIM homeobox 2)
- P4HA2 (prolyl 4-hydroxylase subunit alpha 2)
